ROCK1.ROCK2 LJP002 MCF7 6H:BRD-K56751279-001-01-8:10
Homo sapiens, KEA3, L1000FWD kinase drug targets library

Content: genes that change under drugs that target the kinase (L1000)

Genes (458):
ABCA3, ABCG1, ACSL3, ACTA2, ADA, ADO, AGR2, AHCYL2, AKAP12, AKR1C1, AKR1C2, AKR7A2, AKR7A3, ALDH1A3, ALDH5A1, ALDH7A1, AMD1, ANPEP, APOBEC3B, AQP1, AQP3, ARHGDIA, ARPP19, ASAH1, ASAP2,
ASCL1, ATP2B4, ATP9A, AUTS2, AXIN1, AZGP1, BHLHE41, BIRC3, BLNK, BNIP3L, BTG2, CACNB3, CADM1, CALCA, CALD1, CAP1, CAPG, CARMIL1, CASD1, CASP7, CAV1, CAV2, CBR3, CCL17, CCNA2,
CCNB2, CCND2, CD53, CD58, CD69, CDC42BPA, CDC42EP3, CDC50B, CDH1, CDH3, CDKN2A, CEACAM6, CEBPA, CELSR1, CENPU, CEP55, CFB, CFD, CHERP, CHGB, CHN1, CHP1, CHPT1, CHST2, CILP,
CLDND1, CLIC4, CLIC5, CLU, CMAHP, CNN1, CNOT4, COBL, COL10A1, COL11A1, COL14A1, COL6A1, COMMD3, COPA, COPS2, CPA3, CPOX, CPS1, CRELD2, CRIM1, CRISPLD2, CRK, CSF2RB, CST7, CTNNA1,
CTSZ, CUX2, CX3CL1, CXCL10, CXCL11, CXCL9, CYP4B1, CYP51A1, DAB2, DACT1, DCK, DCUN1D4, DDAH2, DDX28, DHRS2, DLC1, DLGAP5, DLK1, DMTF1, DNAJB2, DNTTIP2, DPP4, DPYSL3, DST, DTL,
DUSP22, DUSP4, DYRK2, EFNB2, EGFR, EGR2, EIF4A1, EIF5A, ELOVL5, ENO2, ENPP2, EPCAM, ERBB4, ERF, ERMP1, ESRP1, ETS2, FAM30A, FANCI, FASN, FASTKD5, FBLN1, FBXL12, FCGBP, FGF2,
FGF9, FGFR1, FGFR2, FGFR3, FGFR4, FILIP1L, FIS1, FLRT2, FN1, FNBP1, FOLR1, FOSL1, FOXF1, FOXJ3, FRYL, FST, FXYD2, G3BP1, GAL, GALNT12, GAS1, GBE1, GBP1, GINS1, GINS2,
GNA15, GOLGA8A, GOLGA8B, GPR37, GPRC5A, GPX3, GPX7, GREB1, GRWD1, GSTM2, GSTM3, GSTP1, GTPBP8, H2BC12, H2BC12L, H2BC7, H4C3, HBD, HEY1, HIPK2, HLA-DQA1, HMG20B, HMGB1, HMGB2, HMGCS1,
HMOX1, HNMT, HOMER1, HOMER2, HOPX, HPGD, HSP90B1, ID4, IDO1, IER5, IFI44, IFI6, IGF1, IGFBP3, IGLL1, IGSF3, IL20RA, IL27RA, IL6ST, IRS1, ISG20L2, ITM2C, JARID2, JCHAIN, KAT2B,
KCNK1, KIF11, KIF15, KIF20A, KIF4A, KLF10, KLF4, KLHL21, KRT14, KRT15, KYAT3, KYNU, LAIR1, LAMC1, LAPTM5, LDHB, LDLR, LGALS4, LIPG, LOXL2, LPIN1, LPXN, LSM6, LTBP1, LYZ,
MACF1, MAFF, MAGED1, MAOB, MAP7, MAP7D1, MAPK13, MARCKS, MARCKSL1, MAT2B, MCL1, MDK, MEF2A, MEIS3P1, METRN, MFAP5, MINPP1, MMP10, MMUT, MOAP1, MPO, MUC1, MYCN, MYH11, MYO5C,
N4BP2L1, NAPA, NAT1, NBPF10, NCAPG, NCBP2, NDC80, NEAT1, NEFH, NETO2, NEU1, NFE2, NID2, NKX2-2, NR2F6, NSA2, NUCKS1, NUDCD3, OBSL1, OGN, OSBPL8, P4HA1, PCDH8, PCM1, PDE4DIP,
PDGFA, PDGFC, PDK4, PDLIM3, PDLIM5, PDZRN3, PEG3, PELI1, PGAM1, PIK3C2B, PKP2, PLK1, PLK3, PLN, PLPBP, PLPP3, POLE2, PON2, POSTN, PPIC, PPP1R15A, PPP1R2, PRC1, PRKD1, PSG5,
PTGDS, PTN, PXDN, QDPR, QPCT, RAB31, RAB40B, RAB4A, RACGAP1, RAD51AP1, RBM3, RBP1, REEP5, RET, RGS5, RLF, RNASE1, RNF19B, RPL36, RPP25, RPS4Y1, RRM2, RRS1, RSL1D1, S100A10,
S100A11, S100A6, SAMHD1, SCAND1, SCD, SCG2, SCG5, SCGB1A1, SCYL3, SDC4, SELE, SELENBP1, SELENOP, SEPHS2, SERPINA1, SERPINB2, SESN1, SF1, SFRP4, SFTPC, SFTPD, SH3BP4, SHC1, SLC15A2, SLC16A1,
SLC16A7, SLC25A13, SLC26A2, SLC27A3, SLC2A3, SLC30A1, SLC39A6, SLC48A1, SLC5A6, SLC75A1, SLIT1, SLIT2, SMAD1, SMAGP, SMARCA1, SMC4, SMTN, SMURF2, SNAI2, SNHG14, SORD, SOWAHC, SPARC, SPDEF, SPINK2,
SPON1, SRGN, SRI, STAB1, STAT1, STEAP1, STON1, STX3, SYT17, TAGLN, TBC1D31, TCF4, TENT5A, TENT5C, TF, TFAP2B, TFPI, TFPI2, TGFB1I1, TGIF1, THAP11, THBS2, THSD7A, THYN1, TIAM1,
TIMM22, TMEM14A, TMEM70, TMEM87A, TNFAIP6, TNFSF10, TNS3, TOMM20, TPD52, TPM2, TPSAB1, TPSB2, TRAM2, TSC22D3, TSPAN7, TSPAN8, TUBA1A, TUSC3, TWF1, TYMS, UAP1L1, UGCG, UXS1, VOPP1, WASF3,
WFS1, WNT5A, WNT5B, WSB1, YIPF6, YTHDF2, ZC3H12A, ZFP36L2
